# SYK druginhibition human GSE34176 sample 1931

Organism: Homo sapiens
Source: Enrichr library Gene Perturbations from GEO
Set type: genes differentially expressed after knockdown, knockout, mutation or overexpression of the named gene
Resource: http://www.ncbi.nlm.nih.gov/geo/

Up-regulated or higher (264):
ADA, ADA2, ADPRM, AICDA, ALDH5A1, ANKRA2, ANKRD13C-DT, ANKRD36B, ANKZF1, AP1AR, AP3M2, APBB1IP, APOD, APOLD1, ARID5B, ASPM, ATM, BACH2, BATF, BCAS4, BCL7A, BET1, BIRC3, BLCAP, BLK,
BMP7, BRD3, BRD8, BTG1, C2orf68, CARMIL1, CASD1, CCDC28A, CCNB2, CD27, CD37, CD40, CD79B, CDC20, CDC25B, CDC25C, CDKN1B, CEBPB, CENPE, CERK, CHAC1, CHMP7, CHPT1, CHST15, CKAP2,
CNNM3, CNOT8, COL9A3, COQ8A, CPTP, CREG1, CSNK1E, CSNK1G3, CTDSP2, CTH, CTPS2, CXCR4, CYTIP, DCK, DCXR, DFFA, DGKA, DHTKD1, DHX40, DIP2C, DLGAP5, DNMBP, EAPP, EDEM1, EHD1,
EIF2AK3, ENTPD4, EPS15, ERAP2, EZR, FAM117A, FNBP1, FRAT1, FUCA1, GADD45A, GMFG, GORASP1, H2AC6, H2BC12, H2BC5, HAUS4, HCK, HDAC7, HERC2, HERC2P2, HJURP, HMGB3, HMGN4, HMMR, HRK,
HSD17B11, ICAM1, ID2B, IFT20, IFT52, IFT57, IGLV3-25, IGLV4-3, IL10RA, IL16, IL4R, ISG20, ITPR1, JADE2, JAK1, KANK2, KCTD7, KDM3A, KHNYN, KIAA0040, KIAA0586, KIF14, KIF20A, KIZ, KLHDC2,
KLHDC3, KLHL24, KLRK1, LETMD1, LIMD2, LOC651610, LOC728014, LOC728965, LRIG1, LTB, LXN, MAD1L1, MAN2B2, MARCKS, MBNL2, MEN1, MEX3C, MIS18BP1, MKNK1, MMD, MME, MNS1, MSH5, MXD3, MXI1,
MYBL1, NARF, NBR1, NDE1, NECAP2, NEIL1, NEK2, NEK7, NFKBIA, NOTCH2NLA, NT5C2, NUAK2, OAS1, OGA, OGFRL1, ORAI2, ORC2, P2RX5, PAPSS1, PCDH9, PCMTD2, PCTP, PEG10, PHYH, PIK3CA,
PIK3CD, PIK3IP1, PIM1, PIM2, PKIG, PLA2G15, PLEKHA8P1, PLK1, PMAIP1, PNRC1, POLH, POU2AF1, PRKCH, PSRC1, PTPN18, PTPRE, PYHIN1, QRSL1, R3HDM4, RAD21, RASAL1, RASSF3, RB1CC1, RBM38, RELB,
REPIN1, RETREG3, REXO2, RHOH, RIMS3, RITA1, RNF13, RNF41, RNFT2, RSAD1, RUBCNL, SATB1, SAV1, SEC14L1, SEPHS1, SERINC1, SGCE, SINHCAF, SLC2A5, SLC35E2B, SLC35E3, SLC38A2, SLC6A16, SOBP, SP110,
SPG7, ST14, ST3GAL5, STS, SYK, SYT17, SYTL2, TACC3, TANK, TCL1A, TESC, TFDP2, THYN1, TLE5, TMEM123, TMEM230, TMEM243, TMEM268, TMEM50A, TMPRSS15, TOP2A, TPCN1, TPX2, TRMT1L, TROAP,
TUT7, VOPP1, VPREB1, VWA8, WASF2, WDR11, WDR19, XPC, YIPF1, YPEL5, ZBED1, ZC2HC1A, ZNF107, ZNF451

Down-regulated or lower (336):
ACACA, ACAT2, ADAP2, ADORA2A, ADSS2, AKAP8, ALDOC, AMD1, ANXA6, AP1S2, APOBEC3F, APOBEC3G, ARHGAP17, ARL6IP5, ASCC3, ATP10D, ATP1A1, ATP2A2, BAX, BCAR3, BCAT1, BCL11A, BHLHE40, BMI1, C11orf24,
C21orf91, CA8, CALR, CBFA2T3, CCDC47, CCDC86, CCL4, CCNE2, CD164, CD180, CD22, CD48, CD53, CD63, CD72, CD79A, CDC45, CDC6, CDK14, CDV3, CHI3L2, CHSY1, CKAP4, CLCN6, CLIC1,
CNN2, CORO1C, COTL1, CREM, CRIP1, CSK, CTSC, CTSH, CTSZ, CUX2, CYP39A1, CYP51A1, DCLRE1B, DCN, DDIT4, DDX21, DENND5B, DHCR24, DHCR7, DIAPH1, DKC1, DKFZP564C152, DLEU2, DLEU2L, DNAJB1,
DNAJC10, DNAJC15, DOK3, DPYD, DUSP2, DUSP5, E2F8, EAF2, EBP, EGR2, EHD4, ELF4, EMP3, ERP44, ETF1, FADS1, FADS2, FCGR2B, FCHSD2, FGD2, FKBP11, FOXN3, GATM, GCNT1, GM2A,
GMDS, GNL2, GOLT1B, GPR18, GPR65, GRPEL1, GTPBP4, H1-3, HHEX, HIRA, HIVEP3, HLA-DOB, HLA-DPA1, HLA-DQA1, HLA-DQB1, HMGCR, HMGCS1, HS2ST1, HSD17B12, HSD17B7P2, HSP90B1, HSPA5, HSPA9, HTR3A, ICAM2,
ID3, IDH3A, IDI1, IER2, IFI30, IL27RA, IL7, INPP5F, INSIG1, IRAG2, ITGA4, ITGAL, ITGB2, ITGB7, KCNK12, KIF3B, KLF10, KMO, KPNA3, LASP1, LAT2, LCK, LCP1, LGALS1, LIMA1,
LMNB1, LMO2, LOC645094, LOC650557, LOC728866, LOC729978, LOC732402, LPCAT1, LPIN1, LPXN, LRP8, LRRK1, LRRN3, LTA, LTBP1, LY86, LY9, LY96, LYL1, MAB21L1, MALT1, MANF, MAP4K1, MAPK13, MARCKSL1,
MAST3, MCM10, MCM3AP-AS1, MDFIC, MEST, MGLL, MIOS, MIR21, MLEC, MS4A1, MSMO1, MSN, MUS81, MYD88, NAA15, NCF1, NDUFAF4, NELL2, NSDHL, NSG1, NUCB2, OPN3, PAK1IP1, PALM2AKAP2, PANK3,
PARM1, PARN, PCDHGB3, PDE9A, PDIA3, PDIA6, PDLIM1, PDLIM2, PDSS1, PEA15, PHACTR1, PHTF2, PLEK, PLEKHF2, PLP2, PMM2, PNOC, PNP, PODXL, PPP1R14B, PPRC1, PRKCD, PRKD2, PSMB8, PTAFR,
PTEN, PTPN6, PTPN7, PTRH2, PTS, PUM3, PWP2, RAB11FIP1, RABAC1, RALGPS2, RASSF2, RCBTB2, RCC1, RCOR1, RGL2, RGS13, RGS19, RGS2, RHOBTB2, RMDN3, RRP15, RRS1, SAMSN1, SAR1B, SASH3,
SCD, SCO2, SDF2L1, SEC62, SEMA4A, SERPINI1, SETBP1, SETMAR, SETX, SFN, SH2B2, SHLD2, SIT1, SLAMF1, SLC12A2, SLC16A6, SLC17A9, SLC20A1, SLC23A2, SLC25A32, SLC2A6, SLC30A1, SLC35D1, SLC39A14, SLC39A8,
SLC43A3, SLC61A1, SLC7A7, SLC9A6, SMIM14, SPCS3, SPEN, SPON2, SQLE, SRF, SRPRB, SSBP2, STK17B, SYNGR2, SYPL1, TACC1, TAF15, TESK1, TFEB, THY1, TIMM10B, TLR1, TMC6, TMEM135, TMEM223,
TNF, TNFAIP8, TNFRSF17, TOB1, TPM4, TRA2B, TRAC, TTC13, TTC9, TUBB2B, UBIAD1, UBXN8, UCHL5, UNC119B, USP2, USP36, UVRAG, VASP, VAV1, VAV3, VCPKMT, VPREB3, WDR3, WDR43, WWC3,
XYLT1, ZBTB38, ZCCHC2, ZFP36, ZMIZ1, ZNF232, ZNF318, ZNF395, ZNF672, ZNHIT6, ZYX

Study: GSE34176
